Organism: Homo sapiens
Source: Harmonizome dataset PerturbAtlas Signatures of Differentially Expressed Genes for Gene Perturbations
Set type: gene perturbation
Association: gene-gene perturbation associations by differential expression of gene A following perturbation of gene B
Measurement: gene expression by RNA-seq

Increased expression (100):
- LTO1 (LTO1 maturation factor of ABCE1)
- TUBA1C (tubulin alpha 1c)
- MYH7B (myosin heavy chain 7B)
- RNF24 (ring finger protein 24)
- VTI1B (vesicle transport through interaction with t-SNAREs 1B)
- PCSK7 (proprotein convertase subtilisin/kexin type 7)
- ADCY7 (adenylate cyclase 7)
- OR2I1 (olfactory receptor family 2 subfamily I member 1 (gene/pseudogene))
- UBXN11 (UBX domain protein 11)
- CTU2 (cytosolic thiouridylase subunit 2)
- CXCR5 (C-X-C motif chemokine receptor 5)
- BOP1 (BOP1 ribosomal biogenesis factor)
- ITGB1BP1 (integrin subunit beta 1 binding protein 1)
- SUN2 (Sad1 and UNC84 domain containing 2)
- KRT8 (keratin 8)
- LDLRAD2 (low density lipoprotein receptor class A domain containing 2)
- TMEM184A (transmembrane protein 184A)
- PGF (placental growth factor)
- STRA13
- MYH11 (myosin heavy chain 11)
- ATG7 (autophagy related 7)
- BTBD2 (BTB domain containing 2)
- RHOBTB2 (Rho related BTB domain containing 2)
- ADRM1 (ADRM1 26S proteasome ubiquitin receptor)
- XRCC3 (X-ray repair cross complementing 3)
- BCAN (brevican)
- KRR1 (KRR1 small subunit processome component)
- TIAM2 (TIAM Rac1 associated GEF 2)
- EPHA1 (EPH receptor A1)
- DHRS12 (dehydrogenase/reductase 12)
- NTSR1 (neurotensin receptor 1)
- COA1 (cytochrome c oxidase assembly factor 1)
- ERAP1 (endoplasmic reticulum aminopeptidase 1)
- OSBP2 (oxysterol binding protein 2)
- ATG16L2 (autophagy related 16 like 2)
- TRO (trophinin)
- DYNLT4 (dynein light chain Tctex-type 4)
- SEMA4D (semaphorin 4D)
- ATG9B (autophagy related 9B)
- DLD (dihydrolipoamide dehydrogenase)
- CTNS (cystinosin, lysosomal cystine transporter)
- FBXW8 (F-box and WD repeat domain containing 8)
- MFSD12 (major facilitator superfamily domain containing 12)
- TNRC6C (trinucleotide repeat containing adaptor 6C)
- BRI3 (brain protein I3)
- CLVS1 (clavesin 1)
- TRRAP (transformation/transcription domain associated protein)
- HRNR (hornerin)
- FGF22 (fibroblast growth factor 22)
- UQCC2 (ubiquinol-cytochrome c reductase complex assembly factor 2)
- IGLON5 (IgLON family member 5)
- SYTL4 (synaptotagmin like 4)
- SLC4A2 (solute carrier family 4 member 2)
- CTNNB1 (catenin beta 1)
- SLC2A12 (solute carrier family 2 member 12)
- YIF1B (Yip1 interacting factor homolog B, membrane trafficking protein)
- CCDC78 (coiled-coil domain containing 78)
- MRNIP (MRN complex interacting protein)
- GOLM1 (golgi membrane protein 1)
- FRMD4A (FERM domain containing 4A)
- REV1 (REV1 DNA directed polymerase)
- PTOV1 (PTOV1 extended AT-hook containing adaptor protein)
- ZFAND1 (zinc finger AN1-type containing 1)
- OPA3 (outer mitochondrial membrane lipid metabolism regulator OPA3)
- TFPT (TCF3 fusion partner)
- HOOK2 (hook microtubule tethering protein 2)
- WFS1 (wolframin ER transmembrane glycoprotein)
- NRDC (nardilysin convertase)
- DXO (decapping exoribonuclease)
- SLC26A1 (solute carrier family 26 member 1)
- REX1BD (required for excision 1-B domain containing)
- PROZ (protein Z, vitamin K dependent plasma glycoprotein)
- TMEM186 (transmembrane protein 186)
- GJD3 (gap junction protein delta 3)
- RPL31 (ribosomal protein L31)
- ZHX3 (zinc fingers and homeoboxes 3)
- SPATA7 (spermatogenesis associated 7)
- KRT17 (keratin 17)
- ENG (endoglin)
- CAPN12 (calpain 12)
- ACO1 (aconitase 1)
- ZDHHC6 (zDHHC palmitoyltransferase 6)
- GMPR2 (guanosine monophosphate reductase 2)
- RBPMS (RNA binding protein, mRNA processing factor)
- PLIN4 (perilipin 4)
- CARD14 (caspase recruitment domain family member 14)
- TYW1 (tRNA-yW synthesizing protein 1 homolog)
- PALS1 (protein associated with LIN7 1, MAGUK p55 family member)
- SPATA21 (spermatogenesis associated 21)
- CCR7 (C-C motif chemokine receptor 7)
- ATP2C2 (ATPase secretory pathway Ca2+ transporting 2)
- LSAMP (limbic system associated membrane protein)
- PLTP (phospholipid transfer protein)
- CTSH (cathepsin H)
- ARHGAP5 (Rho GTPase activating protein 5)
- MACROD1 (mono-ADP ribosylhydrolase 1)
- KCNB1 (potassium voltage-gated channel subfamily B member 1)
- GCSAM (germinal center associated signaling and motility)
- RABL6 (RAB, member RAS oncogene family like 6)
- DMAP1 (DNA methyltransferase 1 associated protein 1)

Decreased expression (100):
ATP5F1E MARCHF7 SRFBP1 TCP1 DNAJC16 PRSS23 ASAH2B C17orf100 CCDC152 SHLD2 SERPINA12 LTB4R2 TFPI TAF9B AFF4 CGREF1 HPS3 C6orf47 HEPACAM FADS1 HCN3 THUMPD1 PCYT1A BEST1 MRPL43
DLEC1 DDB1 ZNF517 CCDC200 ACTN4 BCAR3 CROCC2 RAPSN USP37 B3GALT6 SIVA1 SLC29A2 COA3 RRBP1 FSIP2 SLC25A26 ERI2 SGCE KAZN IGSF3 TRIM31 SARM1 SLC18A2 COQ6 DHX8
STAT1 ITGB3BP LOC122455342 TEDC1 CEMP1 EMG1 CHAD KLHL14 MVK LRRC47 TRAPPC4 EPB41L2 DBH CKAP5 NPB CYB561A3 TNFRSF25 SCTR ACSF2 MAT2A UQCC6 CERT1 KMO BBOF1 PNPLA7
C1QTNF12 CSNK1D DHX38 MTBP MDH2 LRRC41 ANO3 RETREG3 BCAT2 TRIM14 C12orf76 C1orf159 PNCK SPTLC2 MXD3 FBLIM1 ALOX12B HDLBP LNX1 SYT15 DOP1A CYREN SSTR5 APOB SPAG4

Gene set: Perturb_8107_KD_FIP1L1_SRP013565
KD perturbation targeting FIP1L1 in hepatoblastoma cell HepG2 cell line (Study accession: SRP013565) (PerturbAtlas)
